Organism: Homo sapiens
Source: Harmonizome dataset CMAP Signatures of Differentially Expressed Genes for Small Molecules
Set type: small molecule perturbation
Association: gene-small molecule associations by differential expression of gene following small molecule perturbation
Measurement: gene expression by microarray

Increased expression (99):
- NRF1 (nuclear respiratory factor 1)
- BRF1 (BRF1 general transcription factor IIIB subunit)
- PCGF2 (polycomb group ring finger 2)
- KIAA1654
- ZNF667 (zinc finger protein 667)
- NUP214 (nucleoporin 214)
- MED25 (mediator complex subunit 25)
- ARRB1 (arrestin beta 1)
- ASPH (aspartate beta-hydroxylase)
- SPATA2L (spermatogenesis associated 2 like)
- ZBTB22 (zinc finger and BTB domain containing 22)
- ZNF675 (zinc finger protein 675)
- SPAG8 (sperm associated antigen 8)
- ACADS (acyl-CoA dehydrogenase short chain)
- PDE4C (phosphodiesterase 4C)
- PLEKHF1 (pleckstrin homology and FYVE domain containing 1)
- ENTPD7 (ectonucleoside triphosphate diphosphohydrolase 7)
- SLC16A5 (solute carrier family 16 member 5)
- MAX (MYC associated transcriptional regulator X)
- CACNB1 (calcium voltage-gated channel auxiliary subunit beta 1)
- NPC1 (NPC intracellular cholesterol transporter 1)
- PLCB3 (phospholipase C beta 3)
- VAMP2 (vesicle associated membrane protein 2)
- SS18 (SS18 subunit of BAF chromatin remodeling complex)
- KRT9 (keratin 9)
- CDC25C (cell division cycle 25C)
- MBP (myelin basic protein)
- CD59 (CD59 molecule (CD59 blood group))
- THSD7A (thrombospondin type 1 domain containing 7A)
- ATP13A2 (ATPase cation transporting 13A2)
- GJC1 (gap junction protein gamma 1)
- SLC35A2 (solute carrier family 35 member A2)
- STAG3L4 (STAG3 cohesin complex component like 4 (pseudogene))
- NRP2 (neuropilin 2)
- ATP2A3 (ATPase sarcoplasmic/endoplasmic reticulum Ca2+ transporting 3)
- ITIH2 (inter-alpha-trypsin inhibitor heavy chain 2)
- TULP2 (TUB like protein 2)
- RAB6A (RAB6A, member RAS oncogene family)
- EXOC7 (exocyst complex component 7)
- N4BP2L2-IT2 (N4BPL2 intronic transcript 2)
- CAMSAP2 (calmodulin regulated spectrin associated protein family member 2)
- FANCA (FA complementation group A)
- PFKFB4 (6-phosphofructo-2-kinase/fructose-2,6-biphosphatase 4)
- APOE (apolipoprotein E)
- PDE4D (phosphodiesterase 4D)
- PTPRN2 (protein tyrosine phosphatase receptor type N2)
- EIF1 (eukaryotic translation initiation factor 1)
- TNC (tenascin C)
- ATP6V1C1 (ATPase H+ transporting V1 subunit C1)
- PLPBP (pyridoxal phosphate binding protein)
- EFNA3 (ephrin A3)
- JPT2 (Jupiter microtubule associated homolog 2)
- PTGS1 (prostaglandin-endoperoxide synthase 1)
- CCNK (cyclin K)
- SMURF1 (SMAD specific E3 ubiquitin protein ligase 1)
- DBNDD1 (dysbindin domain containing 1)
- ARHGAP32 (Rho GTPase activating protein 32)
- ANGPTL2 (angiopoietin like 2)
- AIF1 (allograft inflammatory factor 1)
- TRBC1 (T cell receptor beta constant 1)
- ZC3H7B (zinc finger CCCH-type containing 7B)
- INCENP (inner centromere protein)
- BUB1 (BUB1 mitotic checkpoint serine/threonine kinase)
- MRPS12 (mitochondrial ribosomal protein S12)
- FBXW10B (F-box and WD repeat domain containing 10B)
- NEDD4L (NEDD4 like E3 ubiquitin protein ligase)
- MLXIPL (MLX interacting protein like)
- STAT2 (signal transducer and activator of transcription 2)
- SDS (serine dehydratase)
- RND1 (Rho family GTPase 1)
- AURKA (aurora kinase A)
- IL1RN (interleukin 1 receptor antagonist)
- BMP8A (bone morphogenetic protein 8a)
- SIX1 (SIX homeobox 1)
- DSTYK (dual serine/threonine and tyrosine protein kinase)
- TRIM62 (tripartite motif containing 62)
- AR (androgen receptor)
- SULT1C2 (sulfotransferase family 1C member 2)
- CHM (CHM Rab escort protein)
- KIAA0087 (KIAA0087 lncRNA)
- KAT8 (lysine acetyltransferase 8)
- BEND5 (BEN domain containing 5)
- NOX1 (NADPH oxidase 1)
- IQCK (IQ motif containing K)
- ALG12 (ALG12 alpha-1,6-mannosyltransferase)
- ZNF174 (zinc finger protein 174)
- CASP10 (caspase 10)
- TBX6 (T-box transcription factor 6)
- SMAD5 (SMAD family member 5)
- DRD2 (dopamine receptor D2)
- RAB3GAP2 (RAB3 GTPase activating non-catalytic protein subunit 2)
- IKZF1 (IKAROS family zinc finger 1)
- ARHGAP44 (Rho GTPase activating protein 44)
- SLC7A11 (solute carrier family 7 member 11)
- NDRG3 (NDRG family member 3)
- HPX (hemopexin)
- PDE4DIP (phosphodiesterase 4D interacting protein)
- BAZ2A (bromodomain adjacent to zinc finger domain 2A)
- APLP2 (amyloid beta precursor like protein 2)

Decreased expression (97):
- ACP3 (acid phosphatase 3)
- AMH (anti-Mullerian hormone)
- AOAH (acyloxyacyl hydrolase)
- APOL6 (apolipoprotein L6)
- ARHGEF3 (Rho guanine nucleotide exchange factor 3)
- ASH1L (ASH1 like histone lysine methyltransferase)
- AXIN1 (axin 1)
- BBOF1 (basal body orientation factor 1)
- BPHL (biphenyl hydrolase like)
- CD79A (CD79a molecule)
- CHMP1A (charged multivesicular body protein 1A)
- CHST8 (carbohydrate sulfotransferase 8)
- CNPY4 (canopy FGF signaling regulator 4)
- COL15A1 (collagen type XV alpha 1 chain)
- CPNE7 (copine 7)
- CTSO (cathepsin O)
- DDX31 (DEAD-box helicase 31)
- DOK3 (docking protein 3)
- DPEP2 (dipeptidase 2)
- DSPP (dentin sialophosphoprotein)
- EMID1 (EMI domain containing 1)
- EPHX1 (epoxide hydrolase 1)
- ERCC6 (ERCC excision repair 6, chromatin remodeling factor)
- ERN2 (endoplasmic reticulum to nucleus signaling 2)
- EXO5 (exonuclease 5)
- FCHO1 (FCH and mu domain containing endocytic adaptor 1)
- FGF23 (fibroblast growth factor 23)
- FGGY (FGGY carbohydrate kinase domain containing)
- FLT4 (fms related receptor tyrosine kinase 4)
- G6PD (glucose-6-phosphate dehydrogenase)
- GABRA2 (gamma-aminobutyric acid type A receptor subunit alpha2)
- GATA6 (GATA binding protein 6)
- GBF1 (golgi brefeldin A resistant guanine nucleotide exchange factor 1)
- GJA8 (gap junction protein alpha 8)
- GRIP2 (glutamate receptor interacting protein 2)
- H2BC15 (H2B clustered histone 15)
- HAMP (hepcidin antimicrobial peptide)
- HP (haptoglobin)
- HPSE (heparanase)
- HTR2B (5-hydroxytryptamine receptor 2B)
- IGFBP2 (insulin like growth factor binding protein 2)
- IL3RA (interleukin 3 receptor subunit alpha)
- IMPDH1 (inosine monophosphate dehydrogenase 1)
- KCTD7 (potassium channel tetramerization domain containing 7)
- KLHL28 (kelch like family member 28)
- LINS1 (lines homolog 1)
- LRFN4 (leucine rich repeat and fibronectin type III domain containing 4)
- LRRC20 (leucine rich repeat containing 20)
- MANSC1 (MANSC domain containing 1)
- MAPKBP1 (mitogen-activated protein kinase binding protein 1)
- MCOLN1 (mucolipin TRP cation channel 1)
- MRAS (muscle RAS oncogene homolog)
- MTERF1 (mitochondrial transcription termination factor 1)
- MX2 (MX dynamin like GTPase 2)
- MYL5 (myosin light chain 5)
- NCKAP1L (NCK associated protein 1 like)
- NECTIN2 (nectin cell adhesion molecule 2)
- NEUROD4 (neuronal differentiation 4)
- NIPAL2 (NIPA like domain containing 2)
- NXPH4 (neurexophilin 4)
- OLFML2A (olfactomedin like 2A)
- OXCT2 (3-oxoacid CoA-transferase 2)
- P2RY11 (purinergic receptor P2Y11)
- PACC1 (proton activated chloride channel 1)
- PAFAH1B2 (platelet activating factor acetylhydrolase 1b catalytic subunit 2)
- PDGFRL (platelet derived growth factor receptor like)
- PDLIM2 (PDZ and LIM domain 2)
- PGGHG (protein-glucosylgalactosylhydroxylysine glucosidase)
- PIM2 (Pim-2 proto-oncogene, serine/threonine kinase)
- PPP1R3C (protein phosphatase 1 regulatory subunit 3C)
- PTCD1 (pentatricopeptide repeat domain 1)
- PTPRS (protein tyrosine phosphatase receptor type S)
- RCAN3 (regulator of calcineurin 3)
- RNF2 (ring finger protein 2)
- RPAP1 (RNA polymerase II associated protein 1)
- RPP25 (ribonuclease P/MRP subunit p25)
- SLC20A2 (solute carrier family 20 member 2)
- SLC25A23 (solute carrier family 25 member 23)
- SMYD5 (SMYD family member 5)
- SNAI1 (snail family transcriptional repressor 1)
- SPACA9 (sperm acrosome associated 9)
- SPATA1 (spermatogenesis associated 1)
- STX11 (syntaxin 11)
- TCTN2 (tectonic family member 2)
- TEDC2 (tubulin epsilon and delta complex 2)
- TIGD6 (tigger transposable element derived 6)
- TRAF2 (TNF receptor associated factor 2)
- TRANK1 (tetratricopeptide repeat and ankyrin repeat containing 1)
- TRPV1 (transient receptor potential cation channel subfamily V member 1)
- TUBA3C (tubulin alpha 3c)
- TUFT1 (tuftelin 1)
- VEGFC (vascular endothelial growth factor C)
- VWA1 (von Willebrand factor A domain containing 1)
- ZCWPW1 (zinc finger CW-type and PWWP domain containing 1)
- ZNF493 (zinc finger protein 493)
- ZNF701 (zinc finger protein 701)
- ZNF862 (zinc finger protein 862)

Set: serotonin-2449
